Organism: Homo sapiens
Source: Harmonizome dataset NIBR DRUG-seq U2OS MoA Box Gene Expression Profiles
Set type: drug perturbation
Association: gene-drug perturbation associations by differential expression of gene following drug perturbation
Measurement: gene expression by RNA-seq

Increased expression (90):
- RPL32 (ribosomal protein L32)
- NPC2 (NPC intracellular cholesterol transporter 2)
- RPL31 (ribosomal protein L31)
- RPS12 (ribosomal protein S12)
- RPL27A (ribosomal protein L27a)
- RPS27A (ribosomal protein S27a)
- RPS24 (ribosomal protein S24)
- RPL6 (ribosomal protein L6)
- RPL5 (ribosomal protein L5)
- SRP14 (signal recognition particle 14)
- BCR (BCR activator of RhoGEF and GTPase)
- NAP1L1 (nucleosome assembly protein 1 like 1)
- RRM2 (ribonucleotide reductase regulatory subunit M2)
- RPS17 (ribosomal protein S17)
- DDTL (D-dopachrome tautomerase like)
- RPS27L (ribosomal protein S27 like)
- UQCRQ (ubiquinol-cytochrome c reductase complex III subunit VII)
- UQCR10 (ubiquinol-cytochrome c reductase, complex III subunit X)
- RPL23 (ribosomal protein L23)
- ELOB (elongin B)
- RPS4X (ribosomal protein S4 X-linked)
- IFI27L2 (interferon alpha inducible protein 27 like 2)
- RPL34 (ribosomal protein L34)
- SELENOK (selenoprotein K)
- CXCL14 (C-X-C motif chemokine ligand 14)
- TPM1 (tropomyosin 1)
- RPL10A (ribosomal protein L10a)
- FAU (FAU ubiquitin like and ribosomal protein S30 fusion)
- RPL30 (ribosomal protein L30)
- RPS13 (ribosomal protein S13)
- TCEAL7 (transcription elongation factor A like 7)
- RPS11 (ribosomal protein S11)
- RPS8 (ribosomal protein S8)
- ATP5PO (ATP synthase peripheral stalk subunit OSCP)
- NNMT (nicotinamide N-methyltransferase)
- RPL23A (ribosomal protein L23a)
- UQCR11 (ubiquinol-cytochrome c reductase, complex III subunit XI)
- RPL39 (ribosomal protein L39)
- RPS16 (ribosomal protein S16)
- PPA1 (inorganic pyrophosphatase 1)
- RBP1 (retinol binding protein 1)
- RPS23 (ribosomal protein S23)
- PCLAF (PCNA clamp associated factor)
- RPS25 (ribosomal protein S25)
- DDX5 (DEAD-box helicase 5)
- RPL11 (ribosomal protein L11)
- DYNLL1 (dynein light chain LC8-type 1)
- PSMA2 (proteasome 20S subunit alpha 2)
- RPL7 (ribosomal protein L7)
- COMMD6 (COMM domain containing 6)
- CCT6A (chaperonin containing TCP1 subunit 6A)
- LDHB (lactate dehydrogenase B)
- IGFBP5 (insulin like growth factor binding protein 5)
- RPL26 (ribosomal protein L26)
- CDKN3 (cyclin dependent kinase inhibitor 3)
- CRYAB (crystallin alpha B)
- ATP5F1E (ATP synthase F1 subunit epsilon)
- KLHDC2 (kelch domain containing 2)
- RPS29 (ribosomal protein S29)
- RPS21 (ribosomal protein S21)
- PSMB1 (proteasome 20S subunit beta 1)
- GID8 (GID complex subunit 8 homolog)
- ALDH7A1 (aldehyde dehydrogenase 7 family member A1)
- ANP32B (acidic nuclear phosphoprotein 32 family member B)
- ZFP36L1 (ZFP36 like 1 zinc finger CCCH-type)
- RPL19 (ribosomal protein L19)
- BRD7 (bromodomain containing 7)
- BEST1 (bestrophin 1)
- SKP1 (S-phase kinase associated protein 1)
- SRSF7 (serine and arginine rich splicing factor 7)
- FNTA (farnesyltransferase, CAAX box, subunit alpha)
- HAPLN1 (hyaluronan and proteoglycan link protein 1)
- ANAPC10 (anaphase promoting complex subunit 10)
- SEMA3A (semaphorin 3A)
- EIF3K (eukaryotic translation initiation factor 3 subunit K)
- ATG3 (autophagy related 3)
- HBP1 (HMG-box transcription factor 1)
- GAR1 (GAR1 ribonucleoprotein)
- EEF1A1 (eukaryotic translation elongation factor 1 alpha 1)
- COX6A1 (cytochrome c oxidase subunit 6A1)
- SEPTIN2 (septin 2)
- MELK (maternal embryonic leucine zipper kinase)
- PDLIM4 (PDZ and LIM domain 4)
- RPL22 (ribosomal protein L22)
- EIF2B2 (eukaryotic translation initiation factor 2B subunit beta)
- CCNB1 (cyclin B1)
- DMAC1 (distal membrane arm assembly component 1)
- CX3CL1 (C-X3-C motif chemokine ligand 1)
- CDC20 (cell division cycle 20)
- SRSF5 (serine and arginine rich splicing factor 5)

Decreased expression (674):
KRT81, HPS1, FKBP4, OAZ1, TAGLN2, LMNA, TXNRD2, CSRP1, RHOC, REXO2, EEF2, SRMS, TUBB, SLC20A2, METTL26, CAVIN1, CAPNS1, MAP7D1, C15orf61, FLNC, NHP2, CCDC85B, SLC52A2, ARHGDIA, RIPOR1,
TUBB6, EXTL3, FBXW5, GPC1, MRPL4, CCNI, CENPM, TK1, VPS72, SNRPB, ST3GAL4, CNN1, ASPSCR1, FAAP100, MYEOV, PPP1R14B, CENPX, TPI1, CADM3, DRAP1, ARMC6, SLC25A23, CARD10, SCRIB, SELENOW,
MRPS2, MYDGF, RANGAP1, STK25, EIF4EBP1, MISP, TOP3B, CDV3, TAGLN, IFRD2, C11orf24, SORBS3, PIGT, PVR, ANKRD9, PPP2R1A, ATP6V0C, GADD45GIP1, FUS, COTL1, BCAM, AMFR, STX4, AP2S1, AP1M2,
EIF5AL1, TOMM40, CDC34, AGTRAP, CNPY3, BMP1, GPX1, BOP1, PBRM1, CALR, PHLDA3, ERI3, NAPRT, TXN2, DPEP3, SH3BGRL3, JPT1, DRG2, MPDU1, NOMO1, RPAP1, DHCR7, BAD, LGALS3BP, PFN1,
TRIM56, MRPS34, URM1, DOK7, SYNGR2, PREB, SEMA7A, CARS2, ITGA5, HSPBP1, EDN2, SPEG, RBCK1, PTOV1, USP5, KEAP1, CYB5R3, PLEKHJ1, CARHSP1, NR2C2AP, KRT80, AXL, MELTF, ANKRD52, FSCN1,
MZT2B, NUBP2, LENG1, PIEZO1, DVL1, FLNB, FES, GAPDH, IFT27, FLNA, PDLIM2, NUTF2, TUFM, EIF4G1, CPA4, SLC66A1, RSPO4, MIIP, RAD51D, BANF1, ADRM1, ZNF316, NAPSA, CDC42EP2, TINAGL1,
ENO1, AHCY, FARSA, EIF6, CD151, TIMM13, CRABP2, UBL4A, CIAO2B, MSRB1, NINJ1, PSMD8, TIMM22, RALY, GNB2, CDC25B, ODF2, ADCY6, SNX17, ADCK2, PHLDA2, RAB35, RPL7L1, RPSA, MIURF,
GRWD1, MED16, EHD4, SNAPC1, ATF4, STUB1, YDJC, RBM14-RBM4, DNAJB2, PEA15, MEAK7, FRMD6, TSEN54, POLR3D, STIP1, UBL7, CLPTM1, AP1S1, GPX4, DUSP14, HYAL2, PKM, PSMD3, MPST, GNAI2,
GPS1, CLPP, TMED3, TNFRSF12A, MYL9, EEF1A2, EMP3, NIBAN2, NF2, TRIM28, PCK2, UNC119, MAD2L2, MYPOP, GUK1, LRRC20, XPO5, SLC35F2, NUDT22, BCL7C, CPTP, ANXA6, ALAS1, RPL29, HMBS,
ELOVL1, VGF, ADCY8, CIB1, EEF2KMT, C11orf68, CLU, MFGE8, BAX, CDC37, GNL1, GALE, TAC4, SAC3D1, KIAA2013, ADI1, EHD1, RNF126, OGFR, AIF1L, RRAS, DDX39B, MYO1E, KHSRP, PPP6R1,
SNRNP70, IKBKG, OTUB1, NBEAL2, TLN1, TRAF4, MBOAT7, PMPCA, MZT2A, DAGLB, UBE2S, SIPA1, BCL2L1, HMGA1, STK40, FAAP20, COMMD9, AURKAIP1, GTF3C5, P4HB, RPLP1, FSTL3, AJUBA, SLC25A39, IFITM2,
GNA11, RRP7A, COMMD5, SNAPC2, SUV39H1, MRPS18A, SLC3A2, UBE2R2, KDELR1, HDLBP, PHGDH, TREX1, TLE5, RAB11FIP5, ARF1, ZNF239, POLR2E, SLC35B2, NAGPA, PPM1G, CALB2, NOC2L, TKT, SSNA1, NELFA,
TGFBI, ERCC2, LRRC59, FLOT1, SF3B3, SELENOM, PRR5, UBQLN1, VPS51, CLDN15, CREB5, DDX39A, PHB2, GDI1, COMMD4, BRK1, CAPZB, AHSA1, NCAPH, STMN3, DTYMK, RPUSD1, CDK16, TMX2, HIGD2A,
MRPL54, GAK, COL4A2, ZDHHC12, DNAJA3, FIBP, AP2A1, PRPF31, EXOSC5, CD81, PRMT1, LTBP4, SLC29A1, LY6E, TMEM69, NCDN, LOXL2, MRPL12, BRAT1, LIMK2, TIMM29, JAM3, SRXN1, SERF2, LSM10,
LOC112694756, KIF7, NCS1, PTGES2, TSC2, SLC1A5, TAF15, ACD, MAF1, TPRN, MAPKAPK3, NOL6, CCND3, PEX14, PLOD1, TMEM200C, ADAT1, SLC2A1, INTS1, YIF1B, EIF3G, LAMTOR1, LRRC37B, CALM3, BCL2L12,
POLD2, SERPINH1, RNASEH1, TMEM121, DPP8, RBM4B, SYTL3, RPS2, DNAJC11, MT1E, SIRT2, TRPM2, TRIP10, UBXN11, STAT3, MSLN, SIRPA, SELENON, GSTM4, STX1A, HMOX2, HRAS, NUDT16, ATG4D, PYCR1,
AP1M1, TCOF1, CITED2, NELFB, CD320, ZHX1, TEX261, TMUB1, TGM1, NRBP1, MYBL2, DDX56, EHMT2, HM13, PPME1, UBE2C, STK38, PCBP4, SLC12A5, FANCG, CLPTM1L, TMEM158, TMEM120B, MUL1, C19orf33,
PPIE, SHKBP1, SMURF2, TRAF6, ARF5, GYG1, FLII, USP28, ZYX, ZNF747, CCDC124, TWF2, MRPS18B, POLDIP3, SIRT6, SHMT2, PDRG1, EMD, KCTD20, ARPC2, UNC13D, ANO2, AATF, CSNK1D, PDZD2,
HIBADH, CENPB, CMBL, MTFR1L, RBMX2, STX10, TSPO, FAM174C, PNPLA2, SGTA, CINP, LMNB2, BAIAP2, SLC25A6, SYDE1, POLR2C, LARGE2, THAP11, ALDH4A1, SLC2A4RG, SLC23A1, YKT6, PRKCSH, TTC39C, PLP2,
MRPS25, FASN, FAM120C, RAB34, PARL, ESYT1, GANAB, ZFAND2B, ITM2C, EVA1A, LRFN3, GALNT10, JMJD6, AGAP3, TPD52L2, PWWP3A, CPNE1, ATAD3B, VCP, RUVBL1, ABT1, NDUFAF8, RAB1B, SLC35C1, SPHK1,
PDLIM1, MVB12A, ALPL, INTS11, SLC37A4, ANAPC7, C8orf33, NEDD4L, UBE4B, APTX, MCM5, ATAD3A, HGH1, TRIOBP, SRRM5, TSPAN4, JDP2, PLEKHG3, ARFIP2, ECHS1, ELAVL1, TGM2, SSR3, NCALD, RHOF,
ASB6, RRP36, NCAPH2, MFSD12, AP2M1, MBTPS1, HACL2, LDLRAP1, ATP5F1D, XRCC3, TBC1D22A, TTI1, DBNL, DIAPH1, ACADVL, COMT, GOLGA3, ZBTB7A, TOR1A, SPATA33, ANKRD2, LONP1, TRPC4AP, PPP1CA, FGF23,
BABAM1, STRN4, E2F1, LRPAP1, ROGDI, CAV1, RRP9, TMEM109, PLAUR, PLXNB2, MRPL49, MRTO4, GFOD1, MCRS1, WDR18, SMIM29, ZNF668, ADNP2, PHKG2, KXD1, AKT1S1, TMC6, PPT2, SLC25A21, QRSL1,
SSR2, CNTNAP1, UBA2, YJU2, IGFBP4, DMKN, CCM2, SLC8B1, EIF3B, TRIM35, NUDT8, POLR2J, PSMD11, RAD23A, PLEK2, FBXL18, PFKL, MRPL43, VAV2, ZNRF1, ARPC1B, MLF2, NOC4L, FLCN, CLIC1,
NOAZFP, PRELID1, PCGF2, ADAMTS12, BMP4, RIPOR2, RPL8, RFC2, TTYH2, UCP2, VDAC2, MXD3, ZNF503, TARBP2, TXNRD1, TATDN2, POFUT1, APBB1, CENPP, CNDP2, TSR3, IRF1, MED10, C1QL1, DECR2,
RPRD2, DGCR6L, ATP1A4, ALDH3B1, PTPRG, SUGCT, FBXO2, HRNR, SCLY, PYCR2, CCDC106, SPINDOC, SAFB2, TMED9, IGF2R, MCRIP2, MRTFA, ACTN4, MTFP1, ZNF609, SYNJ2BP-COX16, SCARA3, RPS19BP1, MAD1L1, ACOD1,
DBN1, SARS2, ST3GAL2, ERN1, MVD, PSRC1, NPM3, MRI1, MAPK3, NDUFAF2, HOXC10, RPL10L, IGSF8, DNAJC14, ARFGAP1, BYSL, KCNH8, ATG101, ZNF318, TSC22D2, CHMP6, DCHS1, DDAH2, KLC3

Set: BB-93-VT73_1uM
Dose=1uM, 2-Benzyl-3-mercaptopropanoic acid targeting CPA1 (Novartis, 194327)
Link: https://pubchem.ncbi.nlm.nih.gov/compound/194327
